Organism: Homo sapiens
Source: Harmonizome dataset Tahoe Therapeutics Tahoe 100M Perturbation Atlas
Set type: drug perturbation
Association: gene-drug perturbation associations by differential expression of gene following drug perturbation
Measurement: gene expression by RNA-seq

Increased expression (100):
- HSP90B1 (heat shock protein 90 beta family member 1)
- LMO7 (LIM domain 7)
- CD55 (CD55 molecule (Cromer blood group))
- MYO1E (myosin IE)
- MT2A (metallothionein 2A)
- PTPRK (protein tyrosine phosphatase receptor type K)
- FAT1 (FAT atypical cadherin 1)
- SPTBN1 (spectrin beta, non-erythrocytic 1)
- ATP1B1 (ATPase Na+/K+ transporting subunit beta 1)
- EXT1 (exostosin glycosyltransferase 1)
- TTC3 (tetratricopeptide repeat domain 3)
- EZR (ezrin)
- ASPH (aspartate beta-hydroxylase)
- NAB1 (NGFI-A binding protein 1)
- LOC102724023 (glutamine amidotransferase class 1 domain containing 3B)
- AHNAK (AHNAK nucleoprotein)
- EGFR (epidermal growth factor receptor)
- EMP1 (epithelial membrane protein 1)
- ITGA6 (integrin subunit alpha 6)
- ALCAM (activated leukocyte cell adhesion molecule)
- ACTG1 (actin gamma 1)
- RPL7A (ribosomal protein L7a)
- PPP1R15A (protein phosphatase 1 regulatory subunit 15A)
- LAMA4 (laminin subunit alpha 4)
- SVIL (supervillin)
- HSPA8 (heat shock protein family A (Hsp70) member 8)
- ZBTB20 (zinc finger and BTB domain containing 20)
- ANXA1 (annexin A1)
- DSPP (dentin sialophosphoprotein)
- GREB1L (GREB1 like retinoic acid receptor coactivator)
- TPT1 (tumor protein, translationally-controlled 1)
- MACF1 (microtubule actin crosslinking factor 1)
- BACE2 (beta-secretase 2)
- MYH14 (myosin heavy chain 14)
- GRIN2B (glutamate ionotropic receptor NMDA type subunit 2B)
- PRG2 (proteoglycan 2, pro eosinophil major basic protein)
- PARD3B (par-3 family cell polarity regulator beta)
- PITPNC1 (phosphatidylinositol transfer protein cytoplasmic 1)
- SPTAN1 (spectrin alpha, non-erythrocytic 1)
- MBNL1 (muscleblind like splicing regulator 1)
- MT1E (metallothionein 1E)
- MAML3 (mastermind like transcriptional coactivator 3)
- PDE4D (phosphodiesterase 4D)
- AFF1 (ALF transcription elongation factor 1)
- MT1X (metallothionein 1X)
- SAMD4A (sterile alpha motif domain containing 4A)
- MYH9 (myosin heavy chain 9)
- SLC1A1 (solute carrier family 1 member 1)
- ANTXR2 (ANTXR cell adhesion molecule 2)
- SLC5A3 (solute carrier family 5 member 3)
- ITGA2 (integrin subunit alpha 2)
- SRRM2 (serine/arginine repetitive matrix 2)
- RIGI (RNA sensor RIG-I)
- CLOCK (clock circadian regulator)
- B4GALNT3 (beta-1,4-N-acetyl-galactosaminyltransferase 3)
- RPS6KA5 (ribosomal protein S6 kinase A5)
- PIGR (polymeric immunoglobulin receptor)
- CRIM1 (cysteine rich transmembrane BMP regulator 1)
- TNFRSF21 (TNF receptor superfamily member 21)
- ERRFI1 (ERBB receptor feedback inhibitor 1)
- POF1B (POF1B actin binding protein)
- RPL19 (ribosomal protein L19)
- HERC4 (HECT and RLD domain containing E3 ubiquitin protein ligase 4)
- HIVEP2 (HIVEP zinc finger 2)
- ITPRID2 (ITPR interacting domain containing 2)
- NFAT5 (nuclear factor of activated T cells 5)
- PDLIM5 (PDZ and LIM domain 5)
- TRIO (trio Rho guanine nucleotide exchange factor)
- INTS6 (integrator complex subunit 6)
- SLC12A2 (solute carrier family 12 member 2)
- RPS29 (ribosomal protein S29)
- TJP1 (tight junction protein 1)
- PLEC (plectin)
- IQGAP1 (IQ motif containing GTPase activating protein 1)
- CALM1 (calmodulin 1)
- PIP5K1B (phosphatidylinositol-4-phosphate 5-kinase type 1 beta)
- CALR (calreticulin)
- SOX4 (SRY-box transcription factor 4)
- RNF217 (ring finger protein 217)
- GAREM1 (GRB2 associated regulator of MAPK1 subtype 1)
- ZC3HAV1 (zinc finger CCCH-type containing, antiviral 1)
- MUC13 (mucin 13, cell surface associated)
- SERPINE2 (serpin family E member 2)
- CATSPERB (catsper channel auxiliary subunit beta)
- RPL34 (ribosomal protein L34)
- SLCO3A1 (solute carrier organic anion transporter family member 3A1)
- DUSP16 (dual specificity phosphatase 16)
- PTPRB (protein tyrosine phosphatase receptor type B)
- FHIT (fragile histidine triad diadenosine triphosphatase)
- LDHA (lactate dehydrogenase A)
- TGFBR3 (transforming growth factor beta receptor 3)
- LURAP1L (leucine rich adaptor protein 1 like)
- UBN2 (ubinuclein 2)
- H1-4 (H1.4 linker histone, cluster member)
- CDK13 (cyclin dependent kinase 13)
- ENO1 (enolase 1)
- AHI1 (Abelson helper integration site 1)
- AEBP2 (AE binding protein 2)
- GULP1 (GULP PTB domain containing engulfment adaptor 1)
- LAMC2 (laminin subunit gamma 2)

Decreased expression (100):
- MDM2 (MDM2 proto-oncogene)
- PTMA (prothymosin alpha)
- FTH1 (ferritin heavy chain 1)
- TNS4 (tensin 4)
- TNFRSF10B (TNF receptor superfamily member 10b)
- RNF43 (ring finger protein 43)
- NDRG1 (N-myc downstream regulated 1)
- GOLGA4 (golgin A4)
- GPRC5A (G protein-coupled receptor class C group 5 member A)
- MUC6 (mucin 6, oligomeric mucus/gel-forming (gene/pseudogene))
- SLC7A11 (solute carrier family 7 member 11)
- CD46 (CD46 molecule)
- ANXA2 (annexin A2)
- ZNF292 (zinc finger protein 292)
- EREG (epiregulin)
- HMGA1 (high mobility group AT-hook 1)
- FBXW7 (F-box and WD repeat domain containing 7)
- TRIM2 (tripartite motif containing 2)
- GAPDH (glyceraldehyde-3-phosphate dehydrogenase)
- HSPA5 (heat shock protein family A (Hsp70) member 5)
- HSD17B12 (hydroxysteroid 17-beta dehydrogenase 12)
- SETD5 (SET domain containing 5)
- FOSL1 (FOS like 1, AP-1 transcription factor subunit)
- PPP2R2A (protein phosphatase 2 regulatory subunit Balpha)
- MED13L (mediator complex subunit 13L)
- RBM39 (RNA binding motif protein 39)
- ARHGAP32 (Rho GTPase activating protein 32)
- WAC (WW domain containing adaptor with coiled-coil)
- HSP90AA1 (heat shock protein 90 alpha family class A member 1)
- CNOT1 (CCR4-NOT transcription complex subunit 1)
- UBA6 (ubiquitin like modifier activating enzyme 6)
- ANKRD11 (ankyrin repeat domain 11)
- COG5 (component of oligomeric golgi complex 5)
- TXNRD1 (thioredoxin reductase 1)
- PTBP3 (polypyrimidine tract binding protein 3)
- WDR43 (WD repeat domain 43)
- ETNK1 (ethanolamine kinase 1)
- EIF4G2 (eukaryotic translation initiation factor 4 gamma 2)
- BIRC6 (baculoviral IAP repeat containing 6)
- UBE2D3 (ubiquitin conjugating enzyme E2 D3)
- PRSS3 (serine protease 3)
- PUM2 (pumilio RNA binding family member 2)
- POTEF (POTE ankyrin domain family member F)
- VDR (vitamin D receptor)
- RNF145 (ring finger protein 145)
- ZFAND3 (zinc finger AN1-type containing 3)
- ACTN4 (actinin alpha 4)
- MON2 (MON2 regulator of endosome-to-Golgi trafficking)
- TBL1XR1 (TBL1X/Y related 1)
- USP3 (ubiquitin specific peptidase 3)
- PIK3C2A (phosphatidylinositol-4-phosphate 3-kinase catalytic subunit type 2 alpha)
- TNKS (tankyrase)
- PHLDA1 (pleckstrin homology like domain family A member 1)
- LUC7L3 (LUC7 like 3 pre-mRNA splicing factor)
- GPHN (gephyrin)
- RREB1 (ras responsive element binding protein 1)
- NUP58 (nucleoporin 58)
- SREK1 (splicing regulatory glutamic acid and lysine rich protein 1)
- RAB3GAP1 (RAB3 GTPase activating protein catalytic subunit 1)
- KDM6A (lysine demethylase 6A)
- PNISR (PNN interacting serine and arginine rich protein)
- FAM13A (family with sequence similarity 13 member A)
- TGFBR2 (transforming growth factor beta receptor 2)
- KDM7A (lysine demethylase 7A)
- YBX1 (Y-box binding protein 1)
- DERA (deoxyribose-phosphate aldolase)
- BCLAF1 (BCL2 associated transcription factor 1)
- VEGFA (vascular endothelial growth factor A)
- RFX7 (regulatory factor X7)
- SLC35A3 (solute carrier family 35 member A3)
- CCNL1 (cyclin L1)
- CENPF (centromere protein F)
- OSBPL9 (oxysterol binding protein like 9)
- PSME4 (proteasome activator subunit 4)
- SCAF11 (SR-related CTD associated factor 11)
- STRN3 (striatin 3)
- KMT2E (lysine methyltransferase 2E (inactive))
- GSK3B (glycogen synthase kinase 3 beta)
- ESRP1 (epithelial splicing regulatory protein 1)
- MARCHF6 (membrane associated ring-CH-type finger 6)
- CEMIP (cell migration inducing hyaluronidase 1)
- GARS1 (glycyl-tRNA synthetase 1)
- ATP5F1B (ATP synthase F1 subunit beta)
- RPL23 (ribosomal protein L23)
- HNRNPD (heterogeneous nuclear ribonucleoprotein D)
- ZFC3H1 (zinc finger C3H1-type containing)
- OGA (O-GlcNAcase)
- MUC5AC (mucin 5AC, oligomeric mucus/gel-forming)
- DHX15 (DEAH-box helicase 15)
- PAN3 (poly(A) specific ribonuclease subunit PAN3)
- TRA2A (transformer 2 alpha homolog)
- AVL9 (AVL9 cell migration associated)
- RBM25 (RNA binding motif protein 25)
- MATR3 (matrin 3)
- SLC20A1 (solute carrier family 20 member 1)
- SREBF2 (sterol regulatory element binding transcription factor 2)
- PCBP2 (poly(rC) binding protein 2)
- FNDC3B (fibronectin type III domain containing 3B)
- NBAS (NBAS subunit of NRZ tethering complex)
- ZMYM2 (zinc finger MYM-type containing 2)

Gene set: Darinaparsin_LS 180
Darinaparsin perturbation in LS 180 cell line (Tahoe Therapeutics)
